Osteosarcoma Zinc Finger Znf768 GSE111881 1
Homo sapiens, Enrichr library RNAseq Automatic GEO Signatures Human

Study: GSE111881
Set type: genes differentially expressed between conditions of a GEO RNA-seq study

Up-regulated or higher (250):
GPSM3, CLTB, GMPPA, IPO4, PEX16, PPP1R15A, TNNT1, SF1, KIF1A, ALYREF, DNM2, MAGEA4, ALAS1, SARS1, PHGDH, ARHGEF2, UNC45A, RPL13A, PHF5A, EEF1A2, EFNB1, TGFB1, FLII, NELFE, DMAP1,
CH507-42P11.8, EIF3G, ZNF385A, FKBP2, NDUFA3, MAGED1, SNRPA, RPSA, CD40, METRN, NR1H2, OAZ1, CLPB, BRSK1, PELP1, ZNF10, DRAP1, NGFR, METTL22, BEX2, RPL37A, FSD1, RUVBL2, CLPTM1, ZFYVE27,
NUCB1, MCM2, SYMPK, SUPT4H1, CYFIP2, GRN, XAB2, KXD1, FIBP, MYH14, EFHD2, ECSIT, CLIP3, SNAPIN, GSDMD, RPS10, BCKDK, CTSD, LARP6, VDAC2, SF3B2, KHSRP, ASL, UROD, MTCH1,
POLR1D, YIPF2, POLD1, TUFM, MYLK2, MAGEB2, STAT3, RPL19, DDB1, RPS3, UBE2S, UQCRQ, MCM7, PSMD8, SNRNP70, ZNF511, NDUFA9, YBX3, PPDPF, SDHB, KLC2, OTUD5, CTD-2140B24.4, CCT3, SPINDOC,
USP5, RHOC, COX6A1, DDX54, GPR3, PRDX4, CDC37, MEA1, KISS1, ACTB, DHX16, PSMD2, PRKCSH, NR4A1, EIF3K, CIZ1, EIF1, LSM4, OGDH, AP2S1, ALDOA, BUD23, AC010970.2, EEF2, APEH,
RNF31, DPF2, CYTH2, CARD11, CSNK2B, NFKB2, AP1S1, GRINA, KCTD10, CNOT3, DAXX, RNF185, RPL32, RPL8, TMBIM6, DOCK6, COMMD6, HBB, TADA3, ATF6B, GDI1, MT-ND4, EGR1, MRPL10, PSMB2,
SZRD1, SMTN, SRRM3, FOS, MED16, PSMD4, PUF60, ISG15, BHLHE40, AKR1B10, RNASEH2A, SQSTM1, MTMR14, KDM5C, WIPF3, HID1, ZNF768, B4GALT3, HEPACAM, TMBIM1, ATG13, ACIN1, BAG6, DDA1, MAPK3,
IL11, FDXR, SYP, ALDOC, PSMB4, RPAP1, LMAN2, AK2, SUGP1, PHB1, EIF3D, RHOA, AK1, CTSB, MYL9, KATNB1, TKT, CD63, USP30, CDK9, PHF1, FKBP8, CAPZB, HBD, APBB1,
SESN2, GALE, SMARCC2, CHMP2A, EEF1G, CHMP4B, MRPL28, HPS1, MAPKAPK2, WDR1, ZNF70, TAGLN2, ZNF561, EIF3I, ZNF622, DCTN1, NME1, SRRT, ENO2, EFR3B, MRPL11, NOP53, COMMD9, TEAD3, MAFF,
ACSF2, COPRS, GADD45GIP1, RPS6KB2, ZNRD2, HDAC6, UBXN1, COX4I1, SELPLG, MARS1, AP2A1, LSR, PRPF40B, GPX1, KRT8, NRBP2, CUTA, RPLP2, C3, FIS1, MEF2D, TRA2B, RERG, TPI1, ARHGDIA

Down-regulated or lower (249):
DHX29, N4BP2, ITGB1, TET2, NF1, PCNX4, THAP12, PHTF1, AHCTF1, DICER1, PKD2, ARID2, CDK6, SUZ12, KIF15, RAPGEF6, GUF1, WAPL, MAN2A1, CEP57, ANLN, ZMYM4, GLI2, ASNSD1, MTCL1,
KMT2C, SECISBP2L, MKI67, SMARCA5, SUCO, MTIF2, AP000769.1, EEA1, ARHGAP11A, TOPBP1, HECTD1, RBM7, MYO9A, ADGRL2, HSPH1, METTL14, RMP64, PARP14, FANCM, BLTP1, RB1CC1, ADAM10, CKAP2L, ZBTB10, TGFB2,
ALCAM, POLQ, TASOR2, KIF21A, AGPS, NFE2L2, HSP90AA1, ZWILCH, DLGAP5, UPF2, NCOA2, CCDC88A, DENND4C, KIF18A, USP47, SREK1, RAPGEF2, LIFR, KIF11, AGGF1, BUB1B, LRBA, PLCE1, RAD50, PCM1,
SOS1, FAR1, USP1, MIS18BP1, RRM2B, HOMER1, SACS, DNAJC13, ZNF518B, NHS, MSH6, BIRC6, RANBP2, ANKRD50, QSER1, RDX, ZNF507, PAPOLA, KIF3A, KIF23, ITGAV, MYO1B, CDC42BPA, CHD1, RBM12B,
CHML, RFC1, SACM1L, ZHX1, ATP11A, CAND1, USP34, CEP55, CEP120, LRRFIP1, FZD6, TASOR, NUSAP1, TAOK1, TAF1, TBC1D23, PRRC2C, NCAPG, ANP32E, ITPRIPL2, SMC3, USP24, CENPE, RSF1, HIF1A,
DMXL2, XPOT, CEP350, FEM1B, SGO2, NLN, TNKS2, ANKRD36, SLK, SYNCRIP, FAM111B, PALS1, LRPPRC, VPS13C, ARHGAP29, GOLGA4, FRYL, DUXAP9, SLTM, ECT2, CLPX, RLIM, ERBIN, ASPM, PIK3C2A,
ARHGAP21, NAA15, GPD2, IPO7, MSH2, SETD2, MED13, HAUS6, PDS5B, CLOCK, DDX3X, EPRS1, STAG1, UBE3A, RIF1, AKAP11, UBR5, SMC4, RASSF8, ZNF146, PPWD1, ICOSLG, NR1D2, KIF5B, TOPORS,
SMCHD1, SMC2, ATRX, COPB1, SKIC3, TNPO1, TOP2B, INTS2, MACF1, ZFYVE16, ANKRD11, EDIL3, UTRN, PTPN13, CENPF, ZBTB38, KNL1, GNL2, CPD, NRIP1, TRIM33, SETX, ZNF24, SLF2, FAM111A,
DST, XPO1, NPAT, DHX36, BOD1L1, ICE1, NIPBL, PHRF1, EXOC5, CSE1L, CLSPN, NAA25, ROCK2, HEATR1, SCAF11, ATAD2, GPBP1, CNOT6L, ACSL3, ROCK1, ZBTB11, ICE2, REST, OBI1, CEBPZ,
LMAN1, ASCC3, GAS2L3, NIN, SF3B1, HELZ2, PHF3, TPR, FERMT2, BRCA1, BDP1, BAZ1A, ARAP2, MAPK6, PDS5A, MYCBP2, ZNF12, USP9X, JMJD1C, MAP3K2, ZBED5, ALMS1, CCDC14, TOP2A
